Organism: Homo sapiens
Source: Enrichr library Drug Perturbations from GEO
Set type: genes differentially expressed after treatment with a drug or compound
Resource: http://www.ncbi.nlm.nih.gov/geo/

Up-regulated or higher (205):
ABLIM1, ACTB, ADRM1, ADSL, AHCY, AKR1C2, ALDH4A1, ANG, ANXA2, APEX1, ASPSCR1, AUP1, BAG2, BHMT2, C3, C4A, C5, CADM1, CALM2, CCN2, CCT2, CCT3, CCT4, CCT7, CCT8,
CP, CPN1, CRLF1, CTSB, CTSH, CXADR, DDX1, DDX18, DDX39B, DHRS2, DKC1, DLK1, DYNLL1, EEF1A1, EEF1B2, EEF2, EIF2S2, EIF3CL, EIF3D, EIF3E, EIF3F, EIF3G, EIF3H, EIF4A1, EIF4B,
EML4, EMP2, ENPP1, ETFB, GAPDH, GINS2, GLUD2, GPC3, GSTO1, HAMP, HMGA1, HMGA2, HMGB1, HMGN2, HMOX1, HNRNPM, HPD, HSP90AB1, HSPA1B, HSPB1, HSPD1, HSPH1, IFITM2, IFITM3, IGF2,
IMPDH2, IPO5, ITIH2, KRT18, LGALS1, LOC100507328, MCM2, MCM3, MCM5, MORF4L2, MT1H, MT1X, MT2A, MXRA7, NDUFS5, NME1, NME1-NME2, NOLC1, NOP53, NOP56, NQO1, ODC1, ORM1, PABPC1, PCBP1,
PCK2, PCNA, PFN2, PGAM1, PHB1, PHB2, PLIN2, POLR1D, POP7, PPIF, PSMA1, PSMA3, PSMA5, PSMD11, PSME1, PTTG1, QARS, RAB5IF, RAC1, RAN, RANBP1, RNASET2, RPL10A, RPL12, RPL13,
RPL13A, RPL14, RPL15, RPL18AP3, RPL19, RPL21, RPL22, RPL24, RPL27, RPL28, RPL29, RPL30, RPL32, RPL36, RPL36A, RPL37A, RPL41, RPL5, RPL6, RPL7A, RPL8, RPS10, RPS13, RPS15, RPS16,
RPS17, RPS18, RPS19, RPS21, RPS23, RPS24, RPS28, RPS4X, RPS4Y1, RPS5, RPS7, RPS9, RRM2, RUVBL2, S100P, SEPTIN9, SERPINA3, SERPINA7, SERPINE1, SERPINE2, SERPINH1, SFPQ, SGK1, SH3BP4, SLC25A5,
SLC2A1, SLC2A3, SLC6A8, SLC7A5, SNRPD2, SPP1, SRSF1, SRSF2, SRSF5, STARD7, STIP1, SUB1, TAGLN, TALDO1, TGFBI, TGFBR2, TKT, TMEM147, TRA2B, TRAM2, TRAP1, TUBB4B, TUFM, TXN, TXNL4A,
TXNRD1, TYMS, UBE2I, UQCR10, YWHAE

Down-regulated or lower (395):
TMED10, ACLY, SPINK1, PDHB, TSPAN6, RPS27A, ATP5ME, QPRT, FTH1, SEC11A, CCNG1, CD164, NFE2L2, SERPINA5, RAB1A, GGH, CETN2, TNFSF10, HSD17B2, XPOT, SCAND1, HLA-C, RPS3A, ALB, FCGRT,
NDUFB1, LAMP1, HLA-A, UGDH, SSR1, CD99, HP, SDCBP, CDIPT, RBP4, SELENOP, SOD1, PEBP1, APOE, NPC2, ETF1, NPM1, TOMM7, APOB, PTP4A2, IARS1, HEBP1, NARS1, CRYZ, HYAL1,
EPCAM, ATP5F1E, PSMB4, TFRC, SKP1, SCD, RAP1A, TM4SF5, CFB, SLC6A12, CLU, CSTB, TMBIM1, GPX3, CIDEB, GPER1, TPT1, COX7A2, NGRN, YWHAQ, SC5D, HMGCR, ERLIN1, NDUFA1, EIF6,
RARRES2, LGALS3BP, CD59, ADH6, ANXA4, FGB, SEPHS2, FABP1, GABARAP, FXYD2, TMBIM6, A2M, SERPINB1, CYP3A7, IDH1, CYBA, ECI2, HNRNPA2B1, TFR2, TFPI, XBP1, RPL39, PPP4C, AARS1, POLR2B,
COX8A, NEU1, RAB11A, VAPA, GABARAPL2, DAD1, RPL17, RPS27, NPTN, GC, OS9, RPS27L, DHCR7, COMT, RPL18, TIMM17A, UQCRH, VIL1, SULT1A2, PRPSAP1, MTCH1, RPL23A, MAT2B, DIO1, IGFBP1,
RPN2, HLA-B, EPHX1, SERPINA1, KRT8, MYC, DCXR, EBP, ELP1, SNX3, APOH, XRCC6, ATP5MC3, PSMB1, AKR1C1, ITIH3, FDFT1, HNRNPA3, PRDX1, RPS8, PPIB, CERS2, NFKBIA, EIF1, TMED9,
RABAC1, DDAH1, RAB6A, ATP5F1A, COASY, CYCS, RPL35, C1QBP, ATP6V1A, ELOVL5, VDAC3, VAMP8, NR0B2, ALDH1A1, TF, EEF1D, MPC1, ACTR2, DCTN2, GSTA1, SEC31A, TTR, YIF1A, GOLGA5, H3P6,
DDC, ATP5PO, CFL1, PIGP, ATP6V1G1, SNHG32, MSRB1, EIF1B, COX6A1, UBB, APOC3, DYNLT1, ECH1, RNF5, HYOU1, ABCC6, TSC22D1, CHPT1, ACOT2, FGG, DPP4, RTN4, APOA2, ATF4, GSN,
MYL6, IL17RB, TST, SQLE, UQCRQ, P4HB, NUCLEOLIN, PABPC3, RPS3, FDPS, SNX5, DPYSL2, NUDT4, HIF1A, CLTC, PGK1, HSPA9, GPX1, CNBP, PDIA3, DDOST, DGAT1, RPS15A, PARK7, WARS1,
MIF, HNRNPH1, SAA4, APOA1, KLHDC2, COX6C, PRR13, JUND, OAZ1, C4BPA, AKR1B10, PPP2CB, ERP29, MGAT2, CORO1C, GPX2, VTN, ALDH2, RPN1, UGT2B4, SRP9, PAH, SSR4, RPS14, C4BPB,
MMD, CANX, RPS25, TMEM59, TM9SF2, HLF, TRIB3, CDK2AP1, H1-0, PDIA4, ALDH18A1, SERPINA6, ID1, LIPA, RAB17, UGP2, SERINC3, PSAP, GALNT1, ATP6V0E1, ATP5MF, CARHSP1, ERG28, DNAJB9, SERPINF1,
TIMP3, GCSHP5, GNG5, LSS, AKR1C3, GLUL, CYP27A1, TSPAN3, NONO, RAD23B, NUTF2, MAP1LC3B, SERPINC1, BNIP3, PCNP, RPS29, LGALS2, B2M, CST3, ATP1B1, CD46, GLRX, DSG2, SGK2, UQCR11,
ABHD14A, SLC31A1, CCL20, FGFR4, TACC1, CIB1, GHITM, PRKAR1A, SLC35B1, MSMO1, FGA, ITM2B, MYL12B, CHCHD2, RPL7, RPS12, MVD, RPL9, PPIA, HNRNPA1, CLIC1, EPAS1, SAP18, PTPRK, SARAF,
DSTN, EIF4G2, RHOA, EIF4A2, SULT1A4, COXFA4, ACTG1, RELN, COX7B, HNMT, RPLP1, NR1H4, SULT1A1, HSD17B12, ATP5MJ, PRDX6, PDIA6, PSME2, TBCA, GOT1, ATP5PF, PHYH, COX5B, HOXD1, COPS8,
LAPTM4A, SEPTIN7, F2, TMED2, SLC38A2, CPNE1, TM7SF2, RPL37, GOLPH3, ETNPPL, DBI, LDHA, RBCK1, ATXN10, MTCH2, PGC, AGT, SELENOT, PSAT1, MANF, FBXO2, RPL34, ATP1B3, PGRMC1, SNRPN,
GARS1, CAT, AKR1B1, AHSG, CDO1, GSPT1, IDI1, ETFA, SELENOF, TRAM1, SRSF9, CNIH1, SRP14, MORF4L1, MAN1A1, MRPL49, SLC5A3, H2AC6, AMBP, INPP1

Gene list: CADMIUM 23973 human GSE6907 sample 3530
Study: GSE6907
